Gene list: Capsaicin
Species: Homo sapiens
Database: Enrichr library LINCS L1000 Chem Pert Consensus Sigs
Set type: genes differentially expressed after treatment with a drug or compound
Resource: https://maayanlab.cloud/sigcom-lincs/#/Download

Up-regulated or higher (243):
ACADVL, ACSL1, ADCY9, ADGRG6, ADIRF, AHNAK, AHSP, ALOX5, ANXA10, AREG, ARG2, ARHGAP29, ARHGEF10, ARHGEF40, ARNT2, ATG3, AXL, BCAR3, BGN, BICC1, BIRC2, BLVRA, BRD7, C2CD2, CA2,
CADM1, CAPN2, CARD10, CBX6, CCND3, CCP110, CD40, CDC42EP3, CDK2, CHGB, CHST2, CHSY1, CNDP2, COBLL1, COL10A1, COL5A2, COL9A3, COMP, COXFA4L2, CRABP1, CSK, CTBP2, CTSE, CUX1, CXCL12,
DAPK1, DDIT4, DDX21, DDX3X, DNAJA3, DST, DTL, DUSP7, EDEM1, EEF1A2, EIF4G1, EIF5A, EIF5B, ELAC2, EML3, FARP1, FBN2, FBP1, FGD6, FGFR1, FGFR2, FKBP11, FKBP4, FKBP5, FXYD5,
GAREM1, GPER1, GREM1, GRIA2, GULP1, HAPLN1, HBB, HBD, HEATR1, HELLS, HNRNPA2B1, HNRNPAB, HOXA10, HOXB6, HOXC10, HOXC6, HSD17B1, HSPB8, IDE, IGF2R, IGFBP2, ISYNA1, ITGBL1, KANK1, KCTD12,
KDM6A, LPCAT1, LRRC41, LY6E, MAF, MAPK1IP1L, MAPKAPK2, MARCO, MAT2A, MFAP5, MGLL, MICAL2, MPDZ, MSLN, MTCL1, MX1, MX2, MYBL1, MYH10, MYOF, NAT1, NCK2, NCOR2, NETO2, NIT1,
NKTR, NOLC1, NOTCH2, NPTX2, NPY1R, NR2F2, NR2F6, NR3C1, NT5DC2, NXN, OAS3, ORC1, OSBPL10, PAK1, PDCD11, PDLIM2, PDLIM5, PFAS, PGBD5, PHLDA1, PIK3C2B, PLAAT3, PLEKHM1, PLIN2, POLR3K,
PPIF, PPP1R3C, PRKACB, PRKCH, PRRC2C, PSAT1, PSMD11, PTHLH, PTPN3, PUDP, QPCT, RAB11FIP2, RAB29, RABEP2, RAD51AP1, RAD51C, RANBP2, RBM26, RBM34, RBM6, RET, REV1, RGS13, RNF128, RRAS2,
RUFY2, SACS, SCAF4, SCGB2A2, SDC1, SEMA6A, SERPINA1, SERPINB7, SHB, SHCBP1, SHMT2, SIGMAR1, SIRPA, SLC16A1, SLC1A4, SLC20A1, SLC30A1, SLC31A2, SLC38A1, SLC38A2, SLC7A1, SLC7A5, SMC1A, SOAT1, SOBP,
SPOCK1, SRM, STAR, STIMATE, STIP1, STK10, SUSD4, TBL1X, TCN1, TENT4A, TFAP2A, TFF1, TFF3, TIMELESS, TIMM9, TLE4, TLR4, TMEM131, TNFRSF10B, TP53BP1, TPBG, TPD52L1, TRAM2, TRIB3, TRIM14,
TRIM22, TRPS1, TSPYL1, TTC39A, TUBG1, TXNDC9, UBAP2, VAMP1, VCAN, VCP, WASHC4, WDTC1, WNK1, XPO7, XPOT, ZBTB18, ZBTB20, ZNF185

Down-regulated or lower (249):
KLHL24, CD52, VWA5A, YPEL5, HLA-DRB1, C1S, BCAS3, TM4SF1, DEFB1, PHYH, LGMN, RHOBTB3, DHRS3, FABP7, PKIG, LCN2, HSD11B1, BCL3, LGALS3, TMOD1, KYNU, CXCL2, S100A7, CLU, HLF,
HEBP1, LAPTM4B, NPC2, CHI3L1, MAFF, CCNG1, SCD, SERPINB1, AKR1C2, GATAD1, RPS5, POSTN, PTN, MSMO1, WFDC2, CRCP, REEP5, BSPRY, RHOB, APOC2, GNG11, CCL20, BEX1, ERGIC3, KRAS,
GGH, SPARCL1, TMEM14B, CD74, PSME1, UFM1, BAALC, KDM3A, TMC5, AK4, CXCL3, CD59, CNPY3, OAT, MYO5C, SKAP2, FAM107A, TGIF1, FGG, RBP1, ENC1, HMGB2, KRT19, YME1L1, MAGT1,
RNF19B, GLUL, CARMIL1, PFN2, POLR2I, SDHAF3, VEGFA, BTN3A1, GPX3, NPC1, HPGDS, CXCL8, PSMD10, RSL1D1, GUCY1B1, ERBB4, CHL1, FOS, DUSP5, COX6B1, BTG1, INSIG1, GNPDA1, KRT14, EYA2,
LBH, KLF9, A2M, FCGBP, CPM, HP, ERBB3, RBL2, RGS1, CIAO3, NDUFB7, CD34, RASGRP1, KDM5D, HMGCS1, OSER1, DRC9, RGL1, TPM4, LTF, FOLR1, IDI1, YWHAZ, ALOX5AP, TIMP4,
PLPP3, PLEKHB1, PLAC8, MORF4L2, SINHCAF, HSD17B11, POLR1D, S100A2, GALC, ICAM3, PDLIM1, STAT3, COG7, TCEAL1, MBP, TIMP3, CP, TENT5A, AKR1C3, IARS2, COCH, TNFAIP3, RARRES1, RPS4Y1, NRCAM,
ACSS3, DEPP1, HES1, TNFSF10, PPP1R15A, ID4, MYL12B, CDKN2C, TCTA, SRC, FTH1, PIK3C3, IKZF1, SKP1, CD200, PINLYP, NDP, STAP2, KRT10, SOD2, EFNB2, APOA2, NDRG1, TMEM135, CXCL13,
JUP, SERPINF1, GCLC, NQO1, CNN3, DSP, F3, TSPAN7, CD9, AGT, MMP9, CYBRD1, TAF10, CD69, SORT1, CRYL1, LMBRD1, GPNMB, AKR1C1, LPL, RELN, CFB, CSTA, IER3, PJA2,
MMP1, ALDH1A3, S100A9, PNRC1, SELE, HPGD, IPCEF1, CLDN7, PRDX4, GFAP, KRT5, PIK3R1, ZNF91, MLF1, CST7, HOOK2, NAMPT, UBL5, SLC39A4, JUNB, NR1D2, TF, SQSTM1, THBD, RIOK3,
PSRC1, SAT1, SLC2A3, SERPINA3, ST6GALNAC2, NXT2, BBOF1, FKBP9, SULT1A1, C3, CD48, ARHGEF6, TCEAL4, JUND, INAVA, RBM3, S100A8, PLAT, ATF3, CCNB1IP1, LIF, CRIP1, TARBP1, BHLHE40
